Gene list: EX229_NCI-H596
Species: Homo sapiens
Database: Harmonizome dataset Tahoe Therapeutics Tahoe 100M Perturbation Atlas
Description: EX229 perturbation in NCI-H596 cell line (Tahoe Therapeutics)
Set type: drug perturbation
Association: gene-drug perturbation associations by differential expression of gene following drug perturbation
Measurement: gene expression by RNA-seq

Increased expression (76):
- HSP90B1 (heat shock protein 90 beta family member 1)
- FMN1 (formin 1)
- RPL23 (ribosomal protein L23)
- MT2A (metallothionein 2A)
- LUC7L3 (LUC7 like 3 pre-mRNA splicing factor)
- ENAH (ENAH actin regulator)
- DDX1 (DEAD-box helicase 1)
- PLOD2 (procollagen-lysine,2-oxoglutarate 5-dioxygenase 2)
- FNDC3B (fibronectin type III domain containing 3B)
- RPL19 (ribosomal protein L19)
- LOC102724023 (glutamine amidotransferase class 1 domain containing 3B)
- IGF2 (insulin like growth factor 2)
- CTIF (cap binding complex dependent translation initiation factor)
- RPL15 (ribosomal protein L15)
- EIF1 (eukaryotic translation initiation factor 1)
- SERPINE1 (serpin family E member 1)
- CXCL8 (C-X-C motif chemokine ligand 8)
- HSP90AB1 (heat shock protein 90 alpha family class B member 1)
- VDAC1 (voltage dependent anion channel 1)
- TRIO (trio Rho guanine nucleotide exchange factor)
- DDIT4 (DNA damage inducible transcript 4)
- LAMB1 (laminin subunit beta 1)
- RPL36A (ribosomal protein L36a)
- CALU (calumenin)
- CCNI (cyclin I)
- MAP1B (microtubule associated protein 1B)
- LSAMP (limbic system associated membrane protein)
- FTH1 (ferritin heavy chain 1)
- GLS2 (glutaminase 2)
- FNIP1 (folliculin interacting protein 1)
- VIM (vimentin)
- FTL (ferritin light chain)
- DCBLD2 (discoidin, CUB and LCCL domain containing 2)
- BIRC6 (baculoviral IAP repeat containing 6)
- PTK2 (protein tyrosine kinase 2)
- TPT1 (tumor protein, translationally-controlled 1)
- CD44 (CD44 molecule (IN blood group))
- ASCC3 (activating signal cointegrator 1 complex subunit 3)
- IMMP2L (inner mitochondrial membrane peptidase subunit 2)
- IGFBP3 (insulin like growth factor binding protein 3)
- ANKRD17 (ankyrin repeat domain 17)
- HNRNPA2B1 (heterogeneous nuclear ribonucleoprotein A2/B1)
- RPS12 (ribosomal protein S12)
- RPLP1 (ribosomal protein lateral stalk subunit P1)
- ZNF148 (zinc finger protein 148)
- RPLP2 (ribosomal protein lateral stalk subunit P2)
- NAP1L1 (nucleosome assembly protein 1 like 1)
- EPB41L3 (erythrocyte membrane protein band 4.1 like 3)
- PTMA (prothymosin alpha)
- CTNND1 (catenin delta 1)
- USP34 (ubiquitin specific peptidase 34)
- NAMPT (nicotinamide phosphoribosyltransferase)
- CNOT2 (CCR4-NOT transcription complex subunit 2)
- FN1 (fibronectin 1)
- ELL2 (elongation factor for RNA polymerase II 2)
- DENND1A (DENN domain containing 1A)
- GAPDH (glyceraldehyde-3-phosphate dehydrogenase)
- TMSB10 (thymosin beta 10)
- CANX (calnexin)
- AHNAK (AHNAK nucleoprotein)
- KMT2C (lysine methyltransferase 2C)
- PUM3 (pumilio RNA binding family member 3)
- RPS6 (ribosomal protein S6)
- ENO1 (enolase 1)
- HNRNPU (heterogeneous nuclear ribonucleoprotein U)
- AKAP9 (A-kinase anchoring protein 9)
- RBPJ (recombination signal binding protein for immunoglobulin kappa J region)
- ERRFI1 (ERBB receptor feedback inhibitor 1)
- PARD3 (par-3 family cell polarity regulator)
- AGAP1 (ArfGAP with GTPase domain, ankyrin repeat and PH domain 1)
- PRRC2C (proline rich coiled-coil 2C)
- NUFIP2 (nuclear FMR1 interacting protein 2)
- HSP90AA1 (heat shock protein 90 alpha family class A member 1)
- DST (dystonin)
- P4HA1 (prolyl 4-hydroxylase subunit alpha 1)
- TSC22D2 (TSC22 domain family member 2)

Decreased expression (81):
ROBO2, NKD1, PDE4D, PABPC1, LMO7, ASPH, CDH13, NAV2, MYO1E, PTPN12, NFAT5, RORA, SMYD3, IGF2BP2, VCL, PTPRM, SETD5, RPL35A, AKAP13, JMJD1C, PSD3, MACF1, RAD51B, ZFAND3, EIF5B,
ATXN1, TBC1D22A, MAML2, ROBO1, MMAB, NHSL1, PDLIM5, HSPA5, PDE10A, VMP1, NSMCE2, FNDC3A, PITPNC1, SND1, ERO1A, DTNA, PRELID2, RPS19, ZBTB20, CD55, ASH1L, SEC31A, ERC2, SRRM2, MED13,
EFNA5, DSCAM, GOLGA4, LRRFIP1, RPS25, RPL11, GBE1, RPS3, ANXA2, HNRNPC, FAM13A, OGA, CTNNA1, EGFR, EEF2, PKM, GPC6, RPL12, PRKCA, RPL26, NDRG1, BPTF, RPL37A, LDHA, ARID4B,
EXT1, RPS8, MAP4K5, AP3B1, NPM1, RPL37
